BRD-K88573743_A443654_PC3_24_h_3.33_um
Homo sapiens, Harmonizome dataset LINCS L1000 CMAP Signatures of Differentially Expressed Genes for Small Molecules

Set type: small molecule perturbation
Association: gene-small molecule associations by differential expression of gene following small molecule perturbation
Measurement: gene expression by L1000 assay

Increased expression (150):
- 1060P11.3
- ABAT (4-aminobutyrate aminotransferase)
- ADCY9 (adenylate cyclase 9)
- ADIRF (adipogenesis regulatory factor)
- AGT (angiotensinogen)
- AHR (aryl hydrocarbon receptor)
- AKAP8 (A-kinase anchoring protein 8)
- ALB (albumin)
- ALDH6A1 (aldehyde dehydrogenase 6 family member A1)
- AMFR (autocrine motility factor receptor)
- ANKRD10 (ankyrin repeat domain 10)
- APBB2 (amyloid beta precursor protein binding family B member 2)
- APPBP2 (amyloid beta precursor protein binding protein 2)
- ARID4B (AT-rich interaction domain 4B)
- ASPN (asporin)
- ATF3 (activating transcription factor 3)
- BEX1 (brain expressed X-linked 1)
- CASP1 (caspase 1)
- CCL5 (C-C motif chemokine ligand 5)
- CCN3 (cellular communication network factor 3)
- CCNB1IP1 (cyclin B1 interacting protein 1)
- CCNL1 (cyclin L1)
- CDKN1B (cyclin dependent kinase inhibitor 1B)
- CDKN2A (cyclin dependent kinase inhibitor 2A)
- CDR2L (cerebellar degeneration related protein 2 like)
- CFB (complement factor B)
- CHERP (calcium homeostasis endoplasmic reticulum protein)
- CLU (clusterin)
- COL11A1 (collagen type XI alpha 1 chain)
- CRYAB (crystallin alpha B)
- CXCL9 (C-X-C motif chemokine ligand 9)
- CYBRD1 (cytochrome b reductase 1)
- CYP2E1 (cytochrome P450 family 2 subfamily E member 1)
- DAAM2 (dishevelled associated activator of morphogenesis 2)
- DEFB1 (defensin beta 1)
- DIO1 (iodothyronine deiodinase 1)
- DNAJB4 (DnaJ heat shock protein family (Hsp40) member B4)
- DNAJC6 (DnaJ heat shock protein family (Hsp40) member C6)
- DUSP14 (dual specificity phosphatase 14)
- ELF4 (E74 like ETS transcription factor 4)
- EPB41L3 (erythrocyte membrane protein band 4.1 like 3)
- ESR1 (estrogen receptor 1)
- EXOSC4 (exosome component 4)
- FABP1 (fatty acid binding protein 1)
- FAM53C (family with sequence similarity 53 member C)
- FASTKD5 (FASTK mitochondrial RNA regulator 5)
- FLRT2 (fibronectin leucine rich transmembrane protein 2)
- FOLR1 (folate receptor alpha)
- FOSB (FosB proto-oncogene, AP-1 transcription factor subunit)
- FOSL2 (FOS like 2, AP-1 transcription factor subunit)
- FOXO1 (forkhead box O1)
- FRS2 (fibroblast growth factor receptor substrate 2)
- FUCA1 (alpha-L-fucosidase 1)
- GAB2 (GRB2 associated binding protein 2)
- GADD45B (growth arrest and DNA damage inducible beta)
- GAS2 (growth arrest specific 2)
- GAS7 (growth arrest specific 7)
- GBP1 (guanylate binding protein 1)
- GC (GC vitamin D binding protein)
- GCLC (glutamate-cysteine ligase catalytic subunit)
- GLUL (glutamate-ammonia ligase)
- GOLGA8H (golgin A8 family member H)
- GPR183 (G protein-coupled receptor 183)
- GPX3 (glutathione peroxidase 3)
- GUCY1B1 (guanylate cyclase 1 soluble subunit beta 1)
- GZMA (granzyme A)
- H1-2 (H1.2 linker histone, cluster member)
- HBEGF (heparin binding EGF like growth factor)
- HHEX (hematopoietically expressed homeobox)
- IGKC (immunoglobulin kappa constant)
- IRS2 (insulin receptor substrate 2)
- ITM2A (integral membrane protein 2A)
- JMJD1C (jumonji domain containing 1C)
- JUND (JunD proto-oncogene, AP-1 transcription factor subunit)
- KHDC4 (KH domain containing 4, pre-mRNA splicing factor)
- LAPTM4B (lysosomal protein transmembrane 4 beta)
- MAFB (MAF bZIP transcription factor B)
- MAGT1 (magnesium transporter 1)
- MAP1LC3B (microtubule associated protein 1 light chain 3 beta)
- MBNL2 (muscleblind like splicing regulator 2)
- MCTP1 (multiple C2 and transmembrane domain containing 1)
- MFAP5 (microfibril associated protein 5)
- MICB (MHC class I polypeptide-related sequence B)
- MINDY1 (MINDY lysine 48 deubiquitinase 1)
- MT1E (metallothionein 1E)
- MTDH (metadherin)
- MXRA5 (matrix remodeling associated 5)
- NR4A1 (nuclear receptor subfamily 4 group A member 1)
- NR4A2 (nuclear receptor subfamily 4 group A member 2)
- OLFM4 (olfactomedin 4)
- OLFML2A (olfactomedin like 2A)
- OPN3 (opsin 3)
- OVGP1 (oviductal glycoprotein 1)
- PARP2 (poly(ADP-ribose) polymerase 2)
- PCBP2 (poly(rC) binding protein 2)
- PDE1A (phosphodiesterase 1A)
- PDGFRL (platelet derived growth factor receptor like)
- PEG10 (paternally expressed 10)
- PELI2 (pellino E3 ubiquitin protein ligase family member 2)
- PER1 (period circadian regulator 1)
- PER2 (period circadian regulator 2)
- PHLPP1 (PH domain and leucine rich repeat protein phosphatase 1)
- PIEZO2 (piezo type mechanosensitive ion channel component 2)
- PLD3 (phospholipase D family member 3)
- PMAIP1 (phorbol-12-myristate-13-acetate-induced protein 1)
- PPIF (peptidylprolyl isomerase F)
- PPM1D (protein phosphatase, Mg2+/Mn2+ dependent 1D)
- PTPRD (protein tyrosine phosphatase receptor type D)
- RAB11FIP1 (RAB11 family interacting protein 1)
- RBM15 (RNA binding motif protein 15)
- RBM3 (RNA binding motif protein 3)
- REG1A (regenerating family member 1 alpha)
- RGS5 (regulator of G protein signaling 5)
- RNMT (RNA guanine-7 methyltransferase)
- RSBN1 (round spermatid basic protein 1)
- RSL1D1 (ribosomal L1 domain containing 1)
- RTN1 (reticulon 1)
- S100A1 (S100 calcium binding protein A1)
- SCG2 (secretogranin II)
- SCG5 (secretogranin V)
- SCGB2A1 (secretoglobin family 2A member 1)
- SELENOP (selenoprotein P)
- SEPTIN4 (septin 4)
- SFRP4 (secreted frizzled related protein 4)
- SLC19A2 (solute carrier family 19 member 2)
- SLC30A1 (solute carrier family 30 member 1)
- SLC39A6 (solute carrier family 39 member 6)
- SMAD7 (SMAD family member 7)
- SPEN (spen family transcriptional repressor)
- SPINK1 (serine peptidase inhibitor Kazal type 1)
- SPON1 (spondin 1)
- SRSF6 (serine and arginine rich splicing factor 6)
- SSBP2 (single stranded DNA binding protein 2)
- STC2 (stanniocalcin 2)
- SYBU (syntabulin)
- TAPBPL (TAP binding protein like)
- TENT5A (terminal nucleotidyltransferase 5A)
- TMOD1 (tropomodulin 1)
- TMT1A (thiol methyltransferase 1A)
- TSPAN7 (tetraspanin 7)
- VAV3 (vav guanine nucleotide exchange factor 3)
- WIPF2 (WAS/WASL interacting protein family member 2)
- WT1 (WT1 transcription factor)
- XIST (X inactive specific transcript)
- XYLT1 (xylosyltransferase 1)
- ZNF264 (zinc finger protein 264)
- ZNF331 (zinc finger protein 331)
- ZNF394 (zinc finger protein 394)
- ZNF468 (zinc finger protein 468)
- ZNF91 (zinc finger protein 91)

Decreased expression (124):
KRT5, ELF5, ITGA6, CDKN3, ALDH3A2, PTGDS, SKIC8, RRM2, HAS2, HPGD, COL6A3, CX3CL1, ALDH1A3, TRIOBP, S100A7, COL6A2, CETN3, CXCL1, AQP3, NIT2, MPHOSPH6, TPM1, DEPDC1, PRPSAP2, COL3A1,
NMI, INHBB, DZIP3, EZR, SCEL, REXO2, KDM5D, S100A10, TXNDC9, KIF20A, MALL, SPC25, WNT5A, TNC, NKX3-1, SPINK5, ELAVL1, HEY1, TPRKB, NUP37, STAT6, DUSP6, GSTA4, CEP15, UGP2,
APOBEC3B, PWP1, RARRES1, DBI, TOMM70, NDN, MUC5B, IGFBP4, FN1, BLMH, CAST, RGS2, SDC4, ENC1, MAD2L1, AURKA, CD58, FST, VCAN, ISG20, RAB4A, AMIGO2, HMGCS1, SLC16A3, MTERF3,
KIF14, ALCAM, TAGLN2, PSMG1, LBR, DLGAP5, POLE2, FSTL1, KRT19, COTL1, SYT17, TUBB4B, TFDP1, TUBB3, MSH2, CDH3, SLC5A6, CD24, ASPH, GALE, GRSF1, SDC1, CYB5R2, CCNA2, NRP1,
VAPB, DDX3Y, ADRB2, BAG2, CENPA, ODC1, COL1A2, CALML5, PRKCD, RPS11, DYNLT1, LTF, PLPP3, PFKP, CDK1, SMAGP, SPARC, BUB1, NEBL, SOSTDC1, FEZ2, LOXL2, ARPC1B, TOP2A
